# Bml-260 Dmso Iso Revealing GSE129791 1

Organism: Mus musculus
Source: Enrichr library RNAseq Automatic GEO Signatures Mouse
Set type: genes differentially expressed between conditions of a GEO RNA-seq study

Up-regulated or higher (250):
Tmem11, Osbpl2, Slc39a11, Eef1g, Mafg, Slc19a2, Osbpl6, Hmox1, Zwint, Acaa1b, C9orf72, Tbce, Taf4b, Eprs1, Dnaja3, Steap1, Gnpnat1, Ero1a, Bckdhb, Tmem151a, Bccip, Cox6a2, Fam131c, Ufsp2, Rab3ip,
Psmc2, Adh5, Dpf2, Atf4, Cog5, Stambpl1, Khdrbs3, Slc22a12, Hypk, Bzw2, Anxa4, Cat, 9130401M01Rik, Plaa, Leprotl1, Creg1, Ggps1, Rbbp5, Cdr2, Tsr3, Atp6v1g1, Mrps30, Prmt3, Pla2g12a, Gclc,
Gsto1, Acox2, Krtcap2, Hspa9, Utp18, Mcfd2, Rassf7, Atp2a3, Rab5a, Rad17, Gsta3, Dbndd2, Pmm1, Surf6, Ephx1, Abce1, Cbr1, Prdx6, Tmem97, Txnl1, Tmem60, Sec23b, Stard5, Nectin2, Hspb8,
Psmb5, Ca6, Cdc42se1, Nudcd2, Phospho1, Gm28530, Pycr1, Sod1, Vdac3, Coasy, Rnf185, Trim39, Ermp1, Eif4g2, Rhot1, Mphosph6, Gm7336, Slc35h1, Gm5559, Atl2, Ak6, Desi1, Thyn1, Actr3, Pdrg1,
Fads3, Ftl1, Eif4a-ps4, Msmo1, Eif2s1, Polr2g, Blzf1, Phf10, Gemin2, Rraga, Stx3, Mllt11, Vma12, Uchl3, Kalrn, Fth1, Cbr3, Eif4a1, Rnf181, Slc25a26, Psmg2, Extl1, Polr3e, Hagh, Ypel5,
Uxs1, Got1, Sqle, Kctd15, Srxn1, Ninj1, Sec13, Esd, Coro7, Abhd6, Shmt2, Dnajb2, Cpt1b, Thumpd3, Rps6ka1, C1qbp, Gclm, Slc25a51, Sat1, Gadd45a, Fa2h, Pgd, Ednrb, Capn10, Htatip2,
Pno1, Spryd7, Siah1a, Nrxn2, Fgf21, Gm5537, Nars1, Prl2c2, Ncbp1, Adam23, Kctd6, Prl2c3, Ubap1, Mrps18b, Clcn3, Higd1a, Cry1, Farsb, Pigr, Wars1, Acot9, Rit1, Tuba4a, Cfl2, Tiprl,
Elovl3, Gars1, Grpel2, Med21, Setd6, Micu1, Rhbdd1, Serp1, Hint1, Mmadhc, Acox1, Ak4, Lss, Mrpl32, Eif2s2, Mpzl2, Rnf11, Yars1, Xrcc6, Tm7sf2, Gramd2b, Nip7, Rusc1, Txnrd1, Nqo1,
Rap2c, Chmp4b, Txndc17, Derl1, Tmbim6, Kansl2, Tcea1, Fam162a, Odc1, Sgk2, Dnaja4, Nfu1, Cul2, Atf3, Prdm15, Sh3tc2, Sec22b, Btnl12, Gtf2f2, Avpi1, Morf4l2, Mthfd2, Hmga1, Arf1, Gstp1,
Pam16, Coq8b, Sptb, Akr1b7, Abcc4, Chchd10, Bet1, Limk1, Pgk1, Dcaf13, Hax1, Orc4, Mocos, Arpc5l, Lactb2, Clpb, Bet1l, Psmd14, Mfap1b, Med22, Prelid2, Ccdc47, Eif2b5, Sra1, Emc7

Down-regulated or lower (249):
Kntc1, Angpt1, Adamts5, Adrb3, Igfbp2, Heg1, Tmem254, Adamts10, Ift80, Hp, Abca1, Nfia, Cdh2, Eya4, Mark1, Carns1, Sema3g, Fam43a, Garre1, Sema6d, Lgr6, Aspn, C4b, Tmem176b, Bmf,
Aspm, Vill, Ano1, Adam11, Pdzd2, Pcdhgc3, Lama5, Slfn9, Uhrf1, Sik2, Tm4sf1, Tfr2, Arap1, Nav2, Igf1, Nrp1, Tgfbr3, Adamtsl3, Obsl1, Fhl2, Gpr35, Zfp647, Zzef1, Kcne4, Marcks,
B3galnt1, Ssbp3, Syngr4, Arhgap31, Psmb9, Vcan, Adora2a, Tnrc6b, Plac9, Cemip, Slc4a2, Cnn2, Npnt, Col4a5, Card10, Gpr68, Epo, Lrpap1, Gcnt4, Ap4m1, Aldh3b1, Arhgef40, Slc29a1, Ahnak, Fzd1,
Pros1, Ctdspl, Afap1l2, Acvr1c, Gsn, Sdc2, Slc44a1, Tnxb, Ggta1, Sncg, Abcd2, Rara, Hip1, Cfh, Zan, Gas6, Vgll4, Itih5, Lama4, Dock6, C3, Plppr3, Il1rn, Egr2, Zmiz1,
Zeb2, Tln2, Tmem176a, Cdhr1, Sfrp2, Abcg1, Tmem266, Hmga2, Mb, Cd9, Dnmt1, Pcdh7, Zbtb20, Cspg4, Snai2, Ednra, Hic1, Brip1, Sesn3, Pmepa1, Islr, Ccl2, Shisa4, Gbp7, Acsm3,
Sipa1l2, Itpkb, Stom, Thbs1, Ghr, Gas1, Lgals9, Fat1, Sparcl1, Micall1, Mical2, Syne2, Fam53b, Nid2, Atp1a2, Inhbb, Eeig2, Smpd3, Plvap, Acta2, Podnl1, Ifih1, Gm9821, Ltbp1, Mamld1,
Adam19, Fgfr1, Itga1, Trps1, Ccdc80, Fbln5, Csf1, Cpne2, Ccn2, Il34, Atp10a, Cyp1b1, Garnl3, Ace, Tgfbr2, Lmnb1, Ifitm3, Trabd2b, Slc7a6, Irf4, Mtcl2, St3gal1, Timeless, Lbp, Zfhx3,
Lep, Htra3, Ifi27l2a, Lrrc32, Pmp22, Zbp1, Orm1, Maob, Bcl9l, Apcdd1, Fanci, Gpam, Camk2b, Enpp2, Ppargc1b, Ift122, Gngt2, Rad54l, Mcam, Errfi1, Filip1l, Cd248, Gnb5, Ccl7, Apol6,
Angptl2, Clu, Spry1, Fam222a, Ptpn14, St3gal2, Rin2, Emp1, Adamts12, Mdc1, Prtn3, Dtx4, Vsir, Nrm, Hs6st2, Camk2a, Plxna2, Wdr31, Itpr1, Cep250, Prx, Nr4a1, Phf11d, Kat6a, Cdkn1c,
Pde2a, Cc2d2a, Nfix, St6gal1, Siglecg, Ccn4, Mrgprf, Pcdhgc5, Mgp, Serpina3c, Ltbp2, Ebf1, Tmem131l, Slit3, Esr1, Itsn1, AC109138.1, Pip5k1c, Rnf144a, Trib2, Plxnd1, Tgfb1i1, Dapk1, Prkd1

Study: GSE129791
